Organism: Homo sapiens
Source: Enrichr library LINCS L1000 Chem Pert Consensus Sigs
Set type: genes differentially expressed after treatment with a drug or compound
Resource: https://maayanlab.cloud/sigcom-lincs/#/Download

Up-regulated or higher (234):
ABAT ABHD4 ABLIM1 ACOX2 ADCY9 ADGRG2 AGR2 AKR1B10 AKR1C3 ALCAM ALDH1A1 ALDH2 ALDH3A1 ALDH4A1 ALDH6A1 APPBP2 ARFIP2 ARNT2 ASAP2 ASMTL ASNS ASS1 ATF4 ATP10A ATP2A3
ATRAID BASP1 BCAT1 BDH1 BEX1 BHMT2 BLNK C2CD5 CAP2 CAPG CAT CBS CCL4 CCNB1IP1 CCPG1 CD55 CDKN2A CEBPG CEMIP CHAC1 CHST15 CLIC4 COL11A1 CPD CPS1
CREG1 CRISP3 CRTAP CSRP2 CST3 CSTA CTH DALRD3 DCAF10 DCAF11 DCLK1 DCXR DDIT3 DDIT4 DHRS1 DHTKD1 DIPK1A ECI1 EDEM1 EIF2S2 EIF4B EIF4EBP1 ENPP1 ERLIN2 ERP29
ETHE1 FAIM FCHSD2 FKBP11 FTL FZD2 GALNT12 GALNT6 GDF15 GMDS GMPR2 GRB10 GREM1 GREM2 GRN GSDME HAUS4 HAX1 HEBP1 HERPUD1 HLA-B HLA-F IDO1 IFI44L IFRD1
IGFBP1 IMPA2 IMPDH2 INHBE JCHAIN KAZN KRT18 LAT2 LDLRAP1 LGR5 LIMCH1 LRPPRC LRRC1 LRRC8D LTA4H LY96 METRN MFAP5 MLPH MN1 MORC4 MTHFD2 MUC5B NIPSNAP1 NMU
NNMT NPC2 NPR3 NPY NQO1 NUPR1 OBSL1 ODAM OLFML2A ORAI3 OXA1L OXCT1 OXTR P3H2 PCGF2 PCK2 PDLIM1 PDZK1IP1 PGD PHACTR2 PHGDH PHKA1 PHKB PIGB PIP5K1B
PIR PITX1 PKP4 PLAC8 PLK2 PLP2 POU2AF1 PPARG PPIB PROM1 PSAT1 PSMF1 PSPH PTER PXDN PXMP2 PYCARD PYCR1 RAB40B RBKS RGS4 RHOA RNF130 RPS6KA2 S100P
SEL1L SERPINI1 SEZ6L2 SH3YL1 SHMT2 SIDT2 SIX1 SLAMF7 SLC1A4 SLC1A5 SLC25A6 SLC2A10 SLC35A3 SLC35D1 SLC38A1 SLC38A4 SLC3A2 SLC4A4 SLC67A1 SLC7A1 SLC7A11 SLC7A5 SORL1 SPP1 SRGN
SSBP2 STC2 STK38L TAGLN TARBP1 TBC1D16 TBC1D2 TBC1D8 TBL1X TCEA2 TCTA TFF1 TFF3 TIMM22 TMEM267 TMEM268 TNFRSF17 TNKS TPBG TPD52L1 TPP1 TRIB3 TRIM16 TSC22D3 TSPAN8
TTLL1 TXNRD1 VKORC1 VLDLR XBP1 XPOT XYLT1 ZDHHC11 ZKSCAN1

Down-regulated or lower (249):
ACAT2 ADD3 AEBP1 AKAP12 ALDH1A2 ALDH1A3 ALDOC ALOX15B ANGPTL4 ANKRD10 ANXA1 APOD ARHGAP15 ARHGAP6 BCAP29 BTG3 C3 CAB39 CADM1 CAST CCDC86 CCNF CDC25A CDC42 CEACAM1
CHEK1 CILP CKB CLC COL15A1 COL6A1 COL6A2 CSRP1 CTSC CXADR CXCL12 CXCL14 CXCL2 CXCL3 CXCL5 CXCL8 CYB5R2 CYP26B1 CYP51A1 DBI DCK DDX39A DES DHCR24 DPEP1
DPY19L1 DRC9 DYNLT3 E2F2 EBP ECHDC1 ECM1 EIF4E2 ELK3 ELOVL5 ENC1 EPB41L3 ERG28 ERGIC2 ESR1 FABP5 FABP7 FADS1 FADS2 FAM162A FAR2 FAS FASN FDFT1 FGFBP1
FGFR3 FILIP1L FKBP14 FLRT3 GABPB1 GBP1 GBP2 GEM GJA1 GOLT1B GPM6B GSPT2 GSTM5 HEBP2 HILPDA HMGCR HMGCS1 HOPX HOXC4 HOXC6 HPGD HSD17B7 HSPA6 HSPB1 ID1
ID4 IDI1 IGF1 IGF2BP2 IGF2BP3 IGFBP5 IL13RA2 IL17RB IL1R1 INSIG1 ITGA6 IVL JMJD6 JPT1 JUN KRT10 KRT6A LIF LPXN LTBP1 MAF MAFB MAGEA12 MAL MAP4K4
MAP7 MAP7D1 MARCKS MCUR1 MICALL1 MMD MOB4 MOXD1 MSMO1 MSN MYD88 NARF NCAM1 NDN NDRG1 NOSIP NPTX1 NRN1 NSDHL NT5DC2 NUDC OLFM4 OPHN1 OSR2 PAGE4
PANX1 PCSK5 PDZRN3 PEG3 PELI1 PEX11A PFKFB3 PGAM1 PGF PGGHG PHLDA2 PKIA PLAT PLIN2 PLOD2 PLPP1 PMEPA1 PON2 PPBP PRG2 PRRX1 PRSS23 PSMA4 PSMD1 PSMD11
PSMD12 PTGER3 PTHLH PTRH2 RAI2 RAMP1 RBPJ RETREG1 RND3 RRS1 S100A10 SAT1 SC5D SCD SCGB1A1 SCGB1D2 SEC61G SELENOP SEMA3C SERPINB2 SF3A2 SGK1 SLBP SLC35F2 SMTN
SNAI2 SNRNP70 SNRPA1 SORBS1 SPAG4 SPARC SPTAN1 SQLE SRPX SRSF7 STAT1 STC1 STIMATE STK10 SYNM TBX3 TCF4 TCIRG1 TDRD12 TFCP2L1 TFPI2 TKTL1 TMEM158 TMEM248 TMEM45A
TPM4 TPPP3 TPRKB TPSAB1 TPSB2 TPST1 TREM1 TRIM28 TRIP12 TSPYL5 TUBA3D TUBA4A TUBB2A TUBB4B UBE2A UBE2E3 WIF1 ZBTB16 ZFP36L1 ZFP36L2 ZNF274 ZNF432 ZNF586 ZNF589

Set: R-112
